Organism: Mus musculus
Source: Enrichr library RNAseq Automatic GEO Signatures Human
Set type: genes differentially expressed between conditions of a GEO RNA-seq study

Up-regulated or higher (250):
Gns, Ppm1h, Efhd2, Pygl, Ralgps2, Prdm1, Cmtm6, Tubb2a, Rpp25, Cdk4, Myo5a, HLA-C, Lgals3bp, Stard4, Fam114a1, Kifc3, C12ORF49, Ptgds, Kcnip3, Apoe, B2m, Vps18, AC011043.1, Pld1, P4hb,
Txn1, PSG4, Dhdds, Rab1a, Serpinb9, Elovl5, Nagk, Suv39h1, HLA-B, Gucy1b1, Parm1, Slc25a5, Tapbp, Hif1a, Setdb2, Glb1, Tlcd5, C14ORF119, Asah1, Rab7, Nipal2, Slc41a3, Prickle2, IFI6, Nudt5,
Cln6, Gpm6b, Myo16, Lin7a, Chst11, Slc39a8, Babam2, Slc20a1, Vmp1, Capg, Lrrk2, Upp1, Sack1g, Ctsd, Twf1, Chka, Fnip2, App, Cers2, Ldlrad3, Trank1, Stx3, Sv2b, Psap, Slc2a13,
Hecw2, Pld3, Cyb561a3, Armcx2, Slc25a26, Vps35, Slc24a2, Copb1, Paqr8, Abhd2, Hexa, ADSS, Dab2, Stat2, Vat1, Tceal9, HLA-G, Cd63, Slc35b4, Ss18, Ctsf, Sec61b, Gramd1b, HLA-A, Clu,
ARSD, Ctsk, Glipr1, HLA-F, Ptbp1, Baiap2, Cox6a1, Mmp14, Utp25, Dgcr5, Mreg, Ccnd1, Mcf2l, Hhat, Sat1, Mical1, Arf6, Prune2, Hps3, Tdrd6, Txlna, Nabp1, Dock7, Crebl2, Gpnmb,
Gas2l3, Vim, Atp6v1a, Edil3, Elovl7, Tpp1, H2az1, Tmem263, Slc39a7, Abr, Ppib, Kdr, Sfxn3, Psmb8, Tmem165, Manea, Tlk1, Angptl2, Sacm1l, Septin3, Dpp7, Fam124a, Cyp17a1, RPS10P28, Pros1,
Smcr8, Snx30, Man2b1, Zmat3, Cars1, Npc2, CEACAMP10, Ppia, Dbi, Mdk, Fam91a1, Apoc1, Soat1, Shtn1, Mcam, Ppfibp2, Slc25a40, Gsdme, Cp, Fank1, Man2a1, Cpeb1, Olfml2a, Adgrg1, Skap2,
Atp10d, Tmem144, Psd3, Rragc, Traf5, Plk2, M6pr, Ahnak2, Pabpc1, Ankrd6, Arpc3, Rrbp1, Pfkfb2, Ostf1, Rab32, Cfap61, Atp13a3, DDX12P, Ctsb, Avpi1, Tns3, Cpne5, Spart, Cdc50a, Cpvl,
Omg, Dbf4, Inhbe, Gcgr, Npc1, Sh3tc1, Acsl4, Lpin2, Myo1b, Sipa1l3, Itga1, Mlph, Arpc5, Litaf, Vangl1, Cds2, Hspa12a, Ctsl, Gmfb, Ifi204, Plekho2, Glra3, Atp6v1b2, Sult1c2, C21ORF91,
Myl9, Plod2, Pla2g7, Nipal4, Fam81a, Gm2a, Bzw1, Cfi, Cblb, RHOXF1P1, Osbpl3, Pcdh17, Nrp2, Kcne4, Ostm1, Tnfrsf10b, Slc23a2, Otulinl, Scarb1, Ctsa, Prkag2, Cttn, Dnajc1, Pkd1l2, ZNF676

Down-regulated or lower (250):
Abcc12, Abra, AC013461.1, Acadm, Acss2, Acta1, Actn2, Adcy2, Agl, Akap6, Alpk2, Ampd1, Ankrd2, Ano5, Apobec2, Arhgef37, Art1, Art3, Asb15, Asb2, Asb4, Asb8, Atp1b4, Atp2a1, Atp2a2,
Best3, C15ORF52, C19ORF47, C22ORF39, C8ORF22, Cab39, Cacna1s, Cacna2d3, Cacnb1, Cacng1, Cacng6, Camk2a, Camk2b, Camk2g, Cand2, Ca3, Casq1, Castor2, Cavin4, Cdc37l1, Cecr2, Cep85, CH17-472G23.4, Chrna10, Ckm,
Clcn1, Clic5, CLTCL1, Coq8a, Cpt1b, Cry2, Csde1, Ctnna3, Cutc, CYP2J2, Dapk2, Dcaf6, Dcun1d2, Dennd2c, Deptor, Dlk1, Dmd, Dmpk, Dnajb5, Dok5, Dpf3, Dusp26, Dusp29, Dvl1, Dyrk1b,
Ech1, Ehbp1l1, Entrep1, Epm2a, Eya4, Fam89b, Fbxo40, Fem1a, Fhl1, Filip1, Fkbp3, Frem2, Fsd2, Fxr1, Fxyd1, Fyttd1, Gamt, Gmpr, Gpat3, Hcfc1r1, Hdac4, Hivep2, Hrc, Hspa2, Hspb6,
Htatsf1, Idi2, Il12rb2, Itgb6, Jph1, Kbtbd12, Kcna7, Kcnj12, Kif1b, Klf9, Klhdc3, Klhl33, Klhl40, Kpna1, Kpna3, Kpna4, Lad1, Ldb3, Lifr, Limch1, Lmcd1, Lmod2, Lrrc2, Lrrc39, Lrrfip2,
Lsmem1, Lsmem2, Map4, Mapk12, Mapt, Mb, Mcu, Mef2c, Mfn2, Mss51, MT1X, Myadml2, Mybpc2, Myl1, Myl12a, Myl2, Myl3, Myl6b, Mylk2, Mylpf, Myo18b, Myod1, Myom1, Myom2, Myom3,
Myot, Myoz1, Myoz2, Myoz3, Mypn, Naa50, Nphp1, P2rx6, Padi2, Pcbp4, Pcnt, Pde4dip, Pdgfra, Pdlim3, Pfkm, Phkg1, Pkia, Plcd4, Plin5, Pln, Plpp7, Pm20d2, Polb, Popdc1, Ppm1b,
Ppp1r12b, Ppp1r27, Ppp2r3a, PPP2R3B, Ppp3cb, Prkag3, Prss45, Raf1, Rbm38, Rhobtb1, Rnf144b, RP11-345K20.2, RP11-451G4.2, Rpusd4, Rtn2, Ryr1, S100a1, Samd4, Satb1, Selenow, Sema6c, Setd3, Sgcd, Sgcg, Six1,
Six4, Slc20a2, Slc29a2, Slc2a4, Slc8a3, Slco5a1, Slmap, Sln, Smtnl1, Smyd1, Sptb, Srl, Stk25, Styxl2, Svil, Synpo2l, TATDN2P3, Tbx15, Tcap, Tecrl, Tmem52, Tmod4, Tnik, Tnnc1, Tnnc2,
Tnni1, Tnni2, Tnnt1, Tnnt3, Tpm2, Tpm3, Trdn, Trim54, Trim7, Trip10, Tspan7, Txlnb, Tyrp1, Ube2g1, Ubr3, Ucp3, Unc45b, Usp13, USP6, Vapb, WI2-1896O14.1, Xpo4, Yipf7, Zbtb16, Zbtb47

Gene set: Mouse Alveolar Soft Sarcoma GSE54729 1
Study: GSE54729
